Set: A549 PFI-1 10UM 24H
Species: Homo sapiens
Database: Enrichr library Sciplex Drug Perturbation Signatures 2025
Set type: genes differentially expressed after treatment with a drug or compound
Resource: https://jaspar.elixir.no/

Up-regulated or higher (500):
AASDH, ABHD12, ABTB2, ABTB3, ACACA, ACACB, ACAP2, ACYP2, ADAM10, ADGRG6, ADPGK, AFF4, AFG3L2, AHCTF1, AHCYL2, AHNAK, AHNAK2, AKAP9, AKR1C1, AKR1C3, ALDH7A1, ANKFY1, ANKRD26, ANO10, ANO6,
ANXA1, AP1G1, APLP2, APTX, AREG, ARF4, ARHGAP17, ARHGAP21, ARIH1, ARL15, ARL6IP1, ARPC5, ARRDC3, ASPH, ATF7IP, ATG10, ATP13A3, ATP1B3, ATP2B1, ATP5F1B, ATP6AP2, ATP6V1A, ATRX, AUTS2, B2M,
B4GALT1, BASP1, BICDL1, BIRC6, BRK1, BSG, BTBD10, CAAP1, CALM2, CAMKMT, CAMSAP2, CAVIN1, CCDC6, CCDC88A, CCDC91, CCNT1, CCT3, CD320, CDC25B, CDC42BPA, CDC42SE2, CDC73, CELF1, CEMIP2, CEP350,
CERS2, CHD1, CHD4, CHD8, CHORDC1, CHRNA5, CKAP5, CLPTM1, CLSTN1, CNST, COL4A4, CPLANE1, CRTC3, CRYBG3, CSNK2A2, CSPP1, CST3, CTBP2, CTSD, CYB5D2, CYRIB, DCBLD2, DCP2, DCXR, DDAH1,
DDB1, DENND4A, DENND4C, DHRS3, DHX29, DHX9, DMXL2, DNAH14, DNAJC5, DNAJC9, DNM3, DNMT1, DSCAM, DST, DSTN, DTNB, DUSP5, ECPAS, EEF1D, EEF2, EFNA5, EFR3B, EIF2AK1, EIF3A, EIF3B,
EIF4G1, EIF4G2, EIF5B, ELF3, ELOC, ELOVL5, EMC10, EMP2, EPC1, EPHX1, EPRS1, EPS8, ERC1, ERN1, ETF1, EXOC6B, FAM13B, FAT1, FBXL20, FBXO11, FDFT1, FGG, FNBP1, FNDC3B, FRMD5,
FTH1, FTL, GAPDH, GARRE1, GCLM, GFOD1, GLCE, GOLM2, GPAT3, GPATCH2, GPBP1L1, GPHN, GPR107, GSK3B, GSR, GSTP1, H1-10, H2AZ2, H3-3B, HACD3, HEATR5A, HECTD1, HECTD4, HERC1, HERC4,
HEXIM1, HP1BP3, HSP90AA1, HSPD1, HSPH1, HUWE1, IFFO2, IMMT, IQGAP1, IRS2, ITM2B, ITPR1, ITPR2, ITSN2, JUP, KATNBL1, KIAA0319, KIAA0319L, KIAA1958, KIDINS220, KIF20B, KITLG, KLHDC10, KMT2C, KNL1,
KRT18, KRT8, KTN1, L2HGDH, LAMP2, LDAH, LDHA, LDHB, LGR4, LITAF, LMAN2, LRPPRC, LTA4H, LUC7L3, LYRM7, M6PR, MAN2A1, MANBA, MAPK1, MAPRE2, MARCHF7, MARK3, MBNL1, MED29, METAP2,
MICAL3, MICU2, MNAT1, MPHOSPH9, MRPL13, MSH3, MTDH, MYCBP2, MYO6, MYO9A, MYOF, NDUFS1, NDUFV3, NETO2, NFIB, NOL8, NOP53, NOSIP, NQO1, NR3C1, NR6A1, NRCAM, NRIP1, NRP2, NSF,
NUFIP2, NXN, OGA, OGDH, OGT, OLA1, OPA3, OS9, OSBPL6, P4HB, PABPC1, PANK3, PAWR, PBRM1, PBX1, PCDH9, PCM1, PCMT1, PCYOX1, PDCD6IP, PDZD8, PEG10, PELI2, PFN1, PHB1,
PHF20, PHF20L1, PHF3, PHGDH, PHTF2, PILRB, PKM, PKN2, PKP4, PLD3, PLOD2, PMM2, PNPLA2, POLG2, POLR2A, POLR2L, PPFIA1, PPFIBP1, PPM1L, PPP1R12A, PPP1R13B, PPP2R2A, PPP2R5E, PPP3CC, PPP6R3,
PRAG1, PRDX1, PRMT7, PROC, PRRC2C, PRTG, PSME4, PTGES2, PTGES3, PTMS, PTP4A2, PUM1, PUM2, PUS7, RAB10, RABGAP1, RABGAP1L, RACK1, RALGAPA1, RALGAPA2, RANBP17, RANBP2, RAP1GDS1, RAPGEF2, RARS1,
RB1CC1, RBFOX2, RBM6, RBMX, RBPJ, REPS1, RHOA, RNASE3, RNF130, RNF216, ROBO1, ROCK2, RPL10A, RPL13A, RPL15, RPL27, RPL27A, RPL28, RPL6, RPL7A, RPL8, RPLP0, RPLP1, RPLP2, RPS14,
RPS15A, RPS2, RPS25, RPS29, RPS5, RPS6, RPS9, RPSA, RTF1, RTN3, RTN4, RUFY1, S100A10, SCAMP2, SCCPDH, SCPEP1, SEC24B, SEC31A, SELENOI, SEM1, SEPTIN10, SERINC1, SETD7, SF1, SFTPA2,
SGMS1, SIK3, SKIC3, SKP1, SLC20A2, SLC2A3, SLC30A5, SLC38A2, SLC41A2, SLF1, SMAD3, SMARCC1, SMC4, SMCHD1, SMG1, SMG7, SMIM29, SMYD3, SNRNP200, SNRPA, SNRPB, SNTB2, SNX29, SOS1, SPTBN1,
SQSTM1, SREBF1, SRGAP2, SRP54, SRPK2, SRRM2, SSH2, ST3GAL3, STAT1, STAT3, STAU1, STIP1, STRBP, SYNE2, TAF15, TAF1D, TANC2, TAX1BP1, TBC1D4, TBCK, TENT4B, TFPI2, TFRC, THADA, TK1,
TLE1, TLN2, TM7SF2, TMBIM6, TMCC1, TMEM165, TMEM245, TMEM87A, TMTC2, TMTC3, TNFAIP8, TNFRSF10B, TNPO1, TOM1L2, TOR1AIP2, TPI1, TPR, TRA2A, TRAPPC12, TRAPPC6B, TRAPPC9, TRIM37, TRIM66, TRPM7, TSKU,
TSPAN15, TTC17, TTC3, TULP3, TUT4, TXN2, TXNRD1, TYW1B, U2AF2, UBA1, UBAP2, UBB, UBE2H, UBL3, UBL4A, UBR3, UCHL1, UCK2, UGDH, URI1, USO1, USP11, UTRN, UXS1, VCP,
VDAC2, VEZT, VPS13A, VPS13B, VPS13C, VPS35, VPS53, VPS72, WDR26, WSB1, WWOX, XPO6, YWHAQ, ZBTB11, ZC3HAV1, ZER1, ZFAND6, ZFYVE16, ZMYM2, ZNF106, ZNF280C, ZNF518A, ZNF652, ZNF704, ZSWIM6

Down-regulated or lower (499):
AARS1, ABCB7, ABCC1, ABCC2, ABCC3, ACBD3, ACBD5, ACBD6, ACTN4, AGPAT3, AGPS, AGR2, AKAP12, AKT3, ALCAM, ALDH1A1, ALDH2, ALDH3A1, AMBRA1, AMIGO2, ANK3, ANKRD17, ANP32A, ANXA2, ANXA4,
AOPEP, ARFGEF3, ARHGAP11A, ARHGAP26, ARHGEF28, ARHGEF3, ARID1B, ARID2, ARID4B, ARRB1, ATE1, ATP8B1, ATXN1, ATXN2, AVL9, AXL, B4GALT4, BABAM2, BAIAP2L1, BAZ2B, BBX, BCAS3, BICC1, BICD1, BMP6,
BMPR1B, BNC2, BPTF, BRAF, BRD4, BRIP1, BTBD1, C1QBP, CA12, CACNA1D, CACNA2D1, CALR, CAMK1D, CARHSP1, CCND1, CCND3, CCT4, CD109, CD44, CD46, CDK6, CDS2, CEACAM6, CEP112, CFH,
CHCHD6, CHD3, CHD9, CKAP4, CLASP1, CLDN2, CLIP1, CLIP2, CLU, CMIP, CMTM4, CNKSR3, CNTLN, CNTN1, CNTNAP3, CNTNAP3B, COBL, COMMD10, COP1, CORO1C, CORO2A, CPA6, CPLX2, CPNE4, CPT1A,
CREBBP, CRK, CSGALNACT1, CTDSPL, CUEDC1, CUL1, CUX1, CYB5B, CYP24A1, CYP2S1, DCDC2, DDX52, DENND1A, DENND5B, DGKD, DHTKD1, DIS3L2, DNAAF9, DNAJA3, DNM1, DNPEP, DOCK1, DYNC1LI2, ECE1, EDN1,
EGLN1, EHBP1, EIF2S3, EIF3I, EIF4B, ELF2, ELMO1, EML4, EMP3, EPB41L1, ERRFI1, EXOC4, FADS2, FAM107B, FAM120A, FANCC, FANCI, FBXL17, FBXO17, FCGBP, FCHSD2, FHIT, FILIP1, FKBP10, FKRP,
FN1, FOSL1, FOXP1, FRMD3, FTO, FZR1, GABRB3, GBE1, GCNT3, GEN1, GFPT1, GLG1, GLIS3, GNB1, GOT2, GPC6, GPCPD1, GPD2, GPRIN3, GPX2, GRAMD1A, GTF2I, GTF2IRD1, GULP1, HADHA,
HAVCR1, HDAC4, HDAC8, HDGF, HIP1, HIPK2, HM13, HNF1A, HNF4G, HNRNPUL1, HSP90B1, HSPA5, HSPA8, ICE2, IGFBP3, IGFBP4, IGSF11, IKBKB, IMMP2L, INO80D, IPO11, IQCB1, IQGAP2, ITGA3, KANK1,
KANSL1, KCNT2, KDELR1, KDM3B, KIAA0232, KIF13B, KIF5B, KIFC3, KLF7, KMT2A, KNTC1, KRT7, KRT81, KYNU, LAMB1, LIMCH1, LMNA, LOC112694756, LPAR1, LPGAT1, LPIN2, LPP, LRMDA, LRP10, LRRC23,
LRRK1, LTBP1, MAML3, MAP1B, MAP3K20, MAP7, MAPK1IP1L, MB21D2, MCM4, MCM8, MCPH1, MCU, MED13, MED13L, MEF2A, MEGF9, MGLL, MGST1, MICU1, MISP, MKI67, MKLN1, MLLT10, MLPH, MPG,
MRTFB, MSI2, MSRB3, MTUS1, MUC5AC, MUC5B, MYADM, MYO10, MYO19, MYO1E, NAV3, NCOA2, NCOA3, NDUFS4, NECTIN2, NEIL3, NFAT5, NFATC2IP, NFIA, NINL, NIPSNAP2, NOL10, NOSTRIN, NPAS2, NR2C2,
NRG1, NRP1, NSMCE2, NT5C2, NTN4, NTRK3, NUP62, OPHN1, OSBPL10, P3H2, PA2G4, PAFAH1B1, PALLD, PAPPA, PAPSS2, PAQR5, PARD3, PATJ, PCDHB16, PCNX2, PCSK6, PDE10A, PDE1C, PDE3A, PDE4B,
PDE4D, PDE8A, PDIA4, PDLIM5, PDXK, PER2, PFKP, PHACTR2, PHACTR4, PHF21A, PIGB, PIGU, PIR, PITPNM2, PKN1, PLA2G4A, PLAUR, PLCB4, PLCH1, PLEC, PLEKHA5, PLEKHA6, PLEKHA7, PLEKHH2, PLS3,
PMEPA1, POC1B, POM121, PON2, PON3, POTEF, PPARG, PPIB, PPP1CA, PPP1R9A, PPP2R2C, PPP4R1, PPRC1, PRICKLE2, PRKCA, PRPF40B, PRR11, PSMD14, PSMD5, PTGR1, PTK2, PTPN12, PTPRF, PTPRJ, PTPRK,
PTPRM, RAD18, RAD51B, RAP1GAP2, RAPH1, RASA2, RBFOX3, RBL1, RBM39, RBM47, RBMS1, RHOBTB1, RHPN2, RICTOR, RIN2, RIN3, RNF111, RNF19A, RNF213, RNF38, RORA, RPL18, RPL23, RPL37A, RPRD2,
RPS6KA3, RPTOR, RSF1, RTN4RL2, RUFY2, SAMD5, SCAMP1, SCAPER, SCN8A, SEC11A, SEMA3C, SEPTIN6, SEPTIN9, SETBP1, SH3KBP1, SHANK2, SHTN1, SIL1, SIPA1L3, SLC12A2, SLC19A2, SLC22A3, SLC23A1, SLC25A43, SLC27A4,
SLC35F3, SLTM, SMAD2, SMARCB1, SMIM14, SMIM44, SMOX, SNRPD2, SNX6, SPATS2, SPINT2, SREBF2, SRSF10, SSH1, ST6GAL2, STIM1, STK32B, STRN3, SVIL, SYNE1, TACC2, TANGO6, TANK, TAOK1, TASOR2,
TBC1D22A, TBC1D8, TBCE, TBK1, TBL1X, TBL1XR1, TCF12, TEAD4, TENT2, TFPI, THSD4, THSD7A, TLK2, TM4SF1, TM4SF20, TM9SF4, TMED10, TMED3, TMEM156, TMEM178B, TMEM184A, TMEM51, TMEM63A, TMOD3, TMSB10,
TNFSF15, TNPO3, TNRC6B, TNS3, TOP6BL, TP63, TPM1, TPM4, TRAK1, TRIM56, TRIP4, TRMT2B, TSPAN14, TTC28, TTLL6, TUBA1C, TUBB, TUT7, UACA, UBE2E2, UBE3A, UBTF, UHRF2, UNC13A, UNK,
USH1C, USP3, USP34, USP9X, VAV2, VKORC1L1, VPS35L, VPS54, WDFY3, WDR33, WDR43, WIPF1, WWC1, WWTR1, XPOT, XRCC5, YWHAZ, ZBTB20, ZFAND3, ZFR, ZNF148, ZNF532, ZNF618, ZNRF3
